# LJP006 HEPG2 24H-radicicol-3.33

Organism: Homo sapiens
Source: Enrichr library LINCS L1000 Chem Pert
Set type: genes differentially expressed after treatment with a drug or compound
Resource: https://clue.io/

Up-regulated or higher (90):
- ABCC4 (ATP binding cassette subfamily C member 4 (PEL blood group))
- ACP3 (acid phosphatase 3)
- ADI1 (acireductone dioxygenase 1)
- AKR1C1 (aldo-keto reductase family 1 member C1)
- AKR1C2 (aldo-keto reductase family 1 member C2)
- AKR1C3 (aldo-keto reductase family 1 member C3)
- ARHGAP6 (Rho GTPase activating protein 6)
- ATP2B1 (ATPase plasma membrane Ca2+ transporting 1)
- BAG3 (BAG cochaperone 3)
- BID (BH3 interacting domain death agonist)
- BNIP3L (BCL2 interacting protein 3 like)
- C1orf54 (chromosome 1 open reading frame 54)
- CCNG1 (cyclin G1)
- CHPT1 (choline phosphotransferase 1)
- CLDN8 (claudin 8)
- COL4A5 (collagen type IV alpha 5 chain)
- CSGALNACT1 (chondroitin sulfate N-acetylgalactosaminyltransferase 1)
- CYTH1 (cytohesin 1)
- CYTIP (cytohesin 1 interacting protein)
- DDIT4 (DNA damage inducible transcript 4)
- DUSP14 (dual specificity phosphatase 14)
- ECPAS (Ecm29 proteasome adaptor and scaffold)
- EDN3 (endothelin 3)
- ELF4 (E74 like ETS transcription factor 4)
- ELP1 (elongator acetyltransferase complex subunit 1)
- ERP44 (endoplasmic reticulum protein 44)
- FADS1 (fatty acid desaturase 1)
- FAM171A1 (family with sequence similarity 171 member A1)
- FERMT2 (FERM domain containing kindlin 2)
- FNBP1 (formin binding protein 1)
- FOXJ3 (forkhead box J3)
- G6PD (glucose-6-phosphate dehydrogenase)
- GLG1 (golgi glycoprotein 1)
- GPNMB (glycoprotein nmb)
- GPRC5B (G protein-coupled receptor class C group 5 member B)
- GSN (gelsolin)
- GULP1 (GULP PTB domain containing engulfment adaptor 1)
- HOMER2 (homer scaffold protein 2)
- HSPA1A (heat shock protein family A (Hsp70) member 1A)
- IGF2BP3 (insulin like growth factor 2 mRNA binding protein 3)
- IGFBP2 (insulin like growth factor binding protein 2)
- IL7R (interleukin 7 receptor)
- LAPTM4B (lysosomal protein transmembrane 4 beta)
- LBH (LBH regulator of Wnt signaling pathway)
- LCN2 (lipocalin 2)
- MAST2 (microtubule associated serine/threonine kinase 2)
- MMP7 (matrix metallopeptidase 7)
- MPZL1 (myelin protein zero like 1)
- MT1F (metallothionein 1F)
- MT1G (metallothionein 1G)
- MT1M (metallothionein 1M)
- MTUS1 (microtubule associated scaffold protein 1)
- MYO10 (myosin X)
- MYO5A (myosin VA)
- NEFH (neurofilament heavy chain)
- NPY (neuropeptide Y)
- NRIP3 (nuclear receptor interacting protein 3)
- OXTR (oxytocin receptor)
- P4HA1 (prolyl 4-hydroxylase subunit alpha 1)
- P4HA2 (prolyl 4-hydroxylase subunit alpha 2)
- PCDH9 (protocadherin 9)
- PLOD2 (procollagen-lysine,2-oxoglutarate 5-dioxygenase 2)
- PLTP (phospholipid transfer protein)
- POR (cytochrome p450 oxidoreductase)
- PRAME (PRAME nuclear receptor transcriptional regulator)
- PSAP (prosaposin)
- PSAT1 (phosphoserine aminotransferase 1)
- QPRT (quinolinate phosphoribosyltransferase)
- RAC2 (Rac family small GTPase 2)
- RETREG1 (reticulophagy regulator 1)
- RGS10 (regulator of G protein signaling 10)
- RPP38 (ribonuclease P/MRP subunit p38)
- RYBP (RING1 and YY1 binding protein)
- SARAF (store-operated calcium entry associated regulatory factor)
- SC5D (sterol-C5-desaturase)
- SEC63 (SEC63 protein translocation regulator)
- SELENOP (selenoprotein P)
- SERPINA3 (serpin family A member 3)
- SLC15A2 (solute carrier family 15 member 2)
- SLC25A36 (solute carrier family 25 member 36)
- SNAP25 (synaptosome associated protein 25)
- SRSF5 (serine and arginine rich splicing factor 5)
- STOM (stomatin)
- TAX1BP1 (Tax1 binding protein 1)
- TSPAN1 (tetraspanin 1)
- TSPYL5 (TSPY like 5)
- TXNIP (thioredoxin interacting protein)
- VOPP1 (VOPP1 WW domain binding protein)
- WT1 (WT1 transcription factor)
- ZDHHC7 (zDHHC palmitoyltransferase 7)

Down-regulated or lower (94):
MDFIC SERPINB1 CCND2 XBP1 SCD SULF1 POSTN TSPAN4 CDC42 UBE3C TSPAN12 PLGRKT SPRY2 IGL MPZL2 ANKRD10 ZDHHC6 TYMP ASCC3 FABP1 MRPL12 ID3 SDC1 SRSF7 KRT19
TOM1L1 SERPINA1 TPSAB1 POLR2L DHRS2 LYZ CNN3 ADO MARCKS JCHAIN RUVBL1 VCAN GPX1 CHST2 ABCC6 GUSBP11 CYB5A EMG1 NME1 RNF128 FGFR4 SLC37A4 TFPI2 RHOB PDE4B
AHNAK2 CCNA2 FABP5 ARHGAP5 LUM ID1 PLS3 CEMIP MAD2L1 PRORP SCGB2A2 RRS1 S100A10 TRIM2 LGR5 ZWINT ABLIM1 TMEM176B SERPINE2 RRM2 PCMT1 BAZ1A COA3 CDH11 GALE
TNFRSF21 PDGFRA RNH1 CD44 TOX3 MCAM GATM CCND1 IGKC ARHGDIA ENOPH1 SLC5A6 DSG2 DUSP6 TMEM176A TMEM14A TM4SF1 POLG2 SPTSSA
